Gene set: icSARA deltaORF6_72Hour_23365422_GSE33267
Species: Homo sapiens
Database: Harmonizome dataset GEO Signatures of Differentially Expressed Genes for Viral Infections
Study: GSE33267
Link: http://www.ncbi.nlm.nih.gov/geo/query/acc.cgi?acc=GSE33267
Set type: virus perturbation
Association: gene-virus associations by differential expression of gene following viral infection
Measurement: gene expression by microarray

Increased expression (300):
FIBP, RUSC1, DRC11, TCL1A, FCHSD2, POLR2G, FGD4, CCNJ, SERPINB4, EXOSC5, GALNT2, DACH2, KLF11, F12, C19orf25, FLRT3, PHTF2, GAPT, CLPS, FAT1, RHOD, PART1, MS4A5, TLR2, NGF,
TBC1D24, PDZK1, MAP2K1, PGC, DHX57, PHF7, IFIT3, TFCP2L1, MOG, CCR8, C9orf85, BTAF1, TMEM196, LRIT1, UFSP2, SCYL2, PLEKHG3, KDM2B, HSPB9, ING5, ARMC5, THAP3, ART3, STAC3, BUD13,
PCMTD1, CPNE4, SFRP5, DLGAP1, ANKRD40, AGFG2, DCLK3, MRPL43, GEMIN4, PANK4, MMP8, LOC643085, ABLIM3, ZC3H15, PGA3, MED31, FAM151B, CLCA1, CADM2, CRELD2, GFRA3, ABCA1, EPS15L1, ITPR2, ZFX,
MYO5B, PCDH15, YY1, ARCN1, EEF2, UBA52, LRCH3, TLR1, SH3RF3, NFKBIA, CRYBA2, UCHL1, SLC22A25, LINC02897, MYMK, DOCK1, ZNF473, TOGARAM1, ACMSD, SMTNL2, TIPARP, NSUN5, RBBP5, PHF20, BNIP2,
PAM, SRPRB, ALG3, C3orf38, PPFIBP1, ELP6, P2RY1, FMC1, BEX3, TOMM20L, NDN, MAPRE2, NHLRC1, ITGB3BP, BACE1, C11ORF48, PSD, PKHD1L1, EFCAB11, LAIR1, CPA3, SVOP, MCRS1, DPEP3, RILPL2,
P2RX5, HSD17B10, POU2F3, LOC643623, SRD5A1, KAZN, HMG20A, ZC3H12C, KRABD3, RNPEP, SKP1, SH3GLB2, BNIP3, TJP3, ZNF19, TFF3, GRAP, RIOK3, COMMD1, TIPE3, FRAT1, IPO5, SUPV3L1, DCTN2, SMS,
CYCS, BLOC1S2, COA5, RICTOR, C2orf76, STARD4, PPARA, ANKLE1, ABHD14B, CPA1, STAM, PTGS2, CAMKK2, AXL, DAB2IP, DAG1, OR8D4, NEXN, LTB, EML3, PDHX, APMAP, CORO1B, PNMT, NOL6,
OGDHL, MAPK15, PMS2P4, SLC12A7, ANKIB1, REST, CYP11A1, H2BC21, SH3BP1, NAT1, MAPK10, B3GALNT2, CSN1S1, RIMS2, SLC6A7, H2BC4, VCF1, UBE2E2, HOXA5, LCORL, MSH5, FIG4, GABRB2, STARD5, SLC4A4,
RAB39B, OR2M4, XAF1, GAFA1, SCGB1A1, SLC35D2, PKDREJ, FAM91A1, ADM2, SLC4A5, CYP4B1, NR4A1, SSTR3, NPHP4, HERPUD1, NOX3, CNOT9, ZC3H7A, SAMD9L, DDX24, KSR1, LPAR1, LYZL1, DCLRE1B, TULP4,
C8orf74, HEMGN, TMX1, FRAS1, OVOL1, ZNF507, AP1M2, TIAL1, ACTR1A, ASH1L-AS1, HDX, BCAR1, SUPT7L, EIF1AY, OR10H1, OR11L1, TMT1A, ATP6V0D1, CFAP68, GPR37L1, BTF3, SACK1F, PPP2R2A, OSGIN1, PLA2G4D,
SALL2, DMRT3, C15orf40, PPP1R1C, SAXO2, KIF14, GNG5, PNCK, NOTO, BMP6, DRD1, PTX3, KBTBD6, BRAF, PSMA8, TNFSF10, MAGED1, GNL3, SLC45A3, CNOT6, RANBP2, COPB2, SMU1, MACC1, PNMA8B,
NAIP, GFPT2, JMJD4, GJC1, BASP1, KRT78, ZNF222, BST2, ZNF223, PPY, SERINC4, IL6, HSPB7, TLCD3A, ZNF738, H4C11, AMELY, ILDR1, TMEM60, LONP1, POSTN, ZNF44, UTP20, GSTM2P1, KRTAP1-1

Decreased expression (300):
L3MBTL3 LOC100287166 OR2L3 ALDH1B1 RPN1 OR4C16 EMP2 RPL26 MLIP APOBEC3C CA9 ZFPL1 CYSLTR1 OR2A9P NKX2-2 FOXN2 SYDE2 PDGFA KIF18A TMEM230 PINX1 ATP6AP1L ALAS1 SLC9A2 ITPKC
FBXO36 HTR1D HEXA RPL13 NKAIN1 CASP8AP2 C9 RCC1L SLC10A2 NACAD PHPT1 TMEM25 RASSF10 ZBTB44 ILF2 RMND5A ZNF670 C2CD2L KLF9 MYOT METTL2A TRO CEP72 ZPBP GCM1
CLUL1 SLC25A12 SLC7A7 KANK2 GTF3C5 GTF2I EIF5 RAP2C TPRN LOC400590 LOC100129361 PDE4B GBP4 ATP5MC1 ZFAND6 ZNF81 ZFP28 CEP15 TNNI2 SHE ANG ZNF576 OTX1 CRB1 ABHD15
FAM162A ETFA IGFBP7 PDXDC1 TCN1 HECTD4 ZBTB39 PPIP5K1 SRRM4 BMP7 SLC24A3 FBXO21 GDAP2 PPT1 MRO PFKFB2 RAB3C NREP CNIH2 KLHL30 INTS10 TOMM40L ENO3 LRRC25 MRPL9
QRSL1 DNAJC13 C4BPA PRKRIP1 ATP5PB SDC2 CIMAP1D TOM1L1 IFT88 COX7A2L CAPZA3 PFN2 AURKA TMEM248 CD82 CD300LG LOC727944 OR8G1 MYORG CD52 HSD17B8 CEP135 POU2F2 AP2A1 NUDT12
BBS7 ARL2 LGMN HESX1 FNTA RORC CAPNS2 MIMS2 MRPL15 LMNB2 SMPD4 ZSWIM2 SMPDL3B CDC45 PRODH2 PRKAR2B MAK16 MOCS1 OSCP1 VPS26C TFAM EML1 LOC100506990 PIGX SOX5
CDH1 TK1 HOXB-AS3 KIAA0319L HACD3 LINC00528 PTPN2 ARHGEF5 ISLR HK1 TRIM24 KIAA0485 MYL4 TOMM40 SOAT1 UBE2M PPP1R8 PMEPA1 MTFR1 TIAM1 CSPG4P1Y UQCRB STAM2 APOL2 VCX
RSRC2 EEF1B2 ENTPD7 SEC11A AP3M1 GORASP1 ATPAF2 NSMCE3 PRDM8 DCLRE1A RWDD2B FIBCD1 C11orf40 DNM1P35 SLC44A4 MOGAT2 CTSH CCDC150 ZZZ3 RPH3AL GPR149 JCAD RADX ERMP1 LINC01588
FSD2 ALG13 FOXO1 SPIB PABPC4 OR10A4 FBXL4 CPSF3 DRC2 MORF4L1 BCAP31 PBXIP1 TTC29 TSTD1 MMACHC NKX2-8 NICN1 TAP1 STK32C KRT33B PUS1 IL36R SLC13A3 ST3GAL1 AIP
RASD1 BBLN SPRYD4 NPPB ZBTB9 POLG2 TMEM163 SCP2 REXO2 CLRN3 CAVIN2 MRPL24 BBS10 HNRNPA2B1 RCN1 CDA RETN HAUS1 CTSA KDR C8orf34 STK32A MAT2B PITPNM1 PEBP1
PLCG1 GSTA3 MCCC2 KCNG1 RELL2 IMPDH2 RHOB CDC25B ZMYND15 FN3K UBE3D SGF29 LOC440934 CFAP410 PCBD2 CLPB MOCOS NRDC SOX2 CACHD1 REXO4 DUSP4 APOL3 PRR15 DENND3
PRNT P2RX6 LRRD1 CD2BP2 EPHA3 SOWAHD CCDST KLRK1 VMA22 SDK1 HYI VTCN1 ZNF404 RC3H1 BLOC1S4 ZNRF2 C10orf53 ITGBL1 ANKRD1 DZIP1L ABI3BP TMEM203 SSBP3 SPRY1 RUNX1-IT1
